Set: CPC015 MCF7 24H-ropinirole hcl-10.0
Species: Homo sapiens
Database: Enrichr library LINCS L1000 Chem Pert
Set type: genes differentially expressed after treatment with a drug or compound
Resource: https://clue.io/

Up-regulated or higher (11):
- FGA (fibrinogen alpha chain)
- ARID4B (AT-rich interaction domain 4B)
- MARS1 (methionyl-tRNA synthetase 1)
- CCKBR (cholecystokinin B receptor)
- ATXN7L1 (ataxin 7 like 1)
- BNIP3 (BCL2 interacting protein 3)
- ATXN2L (ataxin 2 like)
- CCDC144A (coiled-coil domain containing 144A)
- PRY (PTPN13 like Y-linked)
- OTOF (otoferlin)
- TMEM144 (transmembrane protein 144)

Down-regulated or lower (11):
OR10J1, TGFBR2, IKBKE, ALMS1, POLB, ETF1, DTX2, RREB1, BSPRY, ADCY7, AGL
